# L-Thyroxine (sodium salt pentahydrate)_SW480

Organism: Homo sapiens
Source: Harmonizome dataset Tahoe Therapeutics Tahoe 100M Perturbation Atlas
Set type: drug perturbation
Association: gene-drug perturbation associations by differential expression of gene following drug perturbation
Measurement: gene expression by RNA-seq

L-Thyroxine (sodium salt pentahydrate) perturbation in SW480 cell line (Tahoe Therapeutics)

Increased expression (100):
ROBO2, NKD1, RPS2, HSPA8, INTS6, ITPR2, SAMD4A, ASPH, GBE1, YAP1, SLC5A3, LRMDA, NPM1, IMMP2L, TAF1, BCAR3, HDAC4, WWOX, TRAF5, RAD51B, ARHGAP9, ARL15, RPS18, TTC17, FHIT,
NTSR1, DNAJC15, GPATCH8, SIPA1L1, IQCJ-SCHIP1, BACE2, AUH, ZBTB40, PCNX4, PTPRG, RASSF6, SMYD3, EGFR, EPC2, ITGA3, PARP4, ADARB1, MCU, CDK13, LRRTM4, HIVEP2, NCBP3, ANKRD36, RPS7, FAAH2,
ANO6, TAS2R14, VGLL4, GULP1, CEP290, HADHA, RAB28, RAD50, MCC, ZZEF1, GTF2I, PRKN, MAGI3, AOPEP, ILRUN, HIVEP1, PLAUR, TNRC18, AEBP2, TMEM161B, HMGA2, BBS9, NAB1, BZW1, STK38L,
ATXN7L1, KDM4B, ITGB3BP, CNBP, COPZ1, H1-4, OCIAD1, KLF9, FHL2, PPARD, SELENOI, FAM107B, GPC5, RSPH3, DOCK4, PLCB1, SENP2, PPM1L, AHNAK2, AHCYL2, BIRC2, SCAPER, CHST11, TLE4, PPIP5K2

Decreased expression (100):
GAPDH, TMSB10, RPL35A, HSP90AA1, PABPC1, VIM, PTMA, KRT8, RPS6, KRT18, RPL23, HSPD1, HMGA1, ACTG1, ANXA2, PFN1, RPLP1, RPS19, ITGA6, EGR1, HSP90AB1, TOP2A, LDHA, CCND1, NAV2,
RPL19, EZR, ENO1, PCBP2, PKM, PHLDA1, ACTN4, SLC2A1, YBX1, RPS21, LOC102724023, KPNB1, EEF2, POTEF, PGK1, RPLP0, NFAT5, TPM4, MKI67, FTL, HNRNPA2B1, RPS14, GLG1, DEK, POLR2A,
MED13, CDK6, RPL27A, LMNA, SERPINE1, TUBA1B, BIRC6, TPI1, ATP5F1B, RPL34, ZFP36L1, RPL12, RPS24, EIF4A1, RPL11, SMC4, RPS4X, S100A10, RPS23, EIF1, CBX3, HMGB1, RPS5, TMSB4X, ATP1A4,
HNRNPA1, IARS1, RPL5, EIF4G2, S100A6, H1-0, USP9X, YWHAB, ESYT2, KRT19, TMEM123, CENPF, SMARCC1, CCT6A, RPL31, THOC2, SLC38A2, S100A9, GARS1, TRIO, PRRC2C, YWHAZ, FYN, NAP1L1, GNAS
